# ZNF217 OE HUMAN GSE35511 CREEDSID GENE 344 DOWN

Organism: Homo sapiens
Source: ChEA3 benchmark signatures
Content: genes that go down after a single transcription factor is knocked out, knocked down or overexpressed (GEO study)

Genes (341):
MMP1, GGCT, GPN3, ITGA2, PTMA, ARHGEF18, CCT6A, SERTAD2, GFUS, NHP2, AKR1B1, IER2, SPANXC, CST1, WDR83OS, LINC00973, GNG11, BOLA3, NAA50, ERP29, BAG6, EIF3I, BTN3A2, CST4, EEF1E1,
NOG, ARMCX1, SCG5, PLAT, NDUFA13, COXFA4, KHDRBS3, LINC01088, UBA52, TRIAP1, ABT1, NAP1L1, DDX1, CDA, LUZP6, TFPI2, AOX1, RAB1A, KRTAP2-3, JAG1, SPANXA1, PRDX2, MRPS17, ECI2, PRDX1,
EIF3CL, CXCL1, YRDC, MT1X, CAPG, MT2A, UBE2N, SEC61G, EBPL, PDIA6, PSMB5, EPDR1, MAT2A, CXCL3, NUDC, BCAR3, SEC31A, PPP1R15A, ARMCX2, CAP1, PSMD2, PDCD10, KRT10, IL13RA2, COX5B,
VAMP3, MRPL13, BRK1, GLRX2, CXCL8, BYSL, UBL5, CSNK2B, TALDO1, MT1H, SAT1, SSR1, PTDSS1, ATP1B1, COX7B2, TCEAL8, ERRFI1, COTL1, PDCL3P4, EIF3G, H2BC5, CDC37, ATP6V0B, SPR, TMEM14C,
PSME2, MICOS10, CCN2, INHBA, FEZ2, HADHB, NEU1, SH3BGRL, EDN1, PRSS3, SNAI2, BNIP3L, LAMC2, PARK7, PEF1, TMEM50A, MAFF, SLCO4A1-AS1, NFKBIA, SNRPC, MEA1, TMEM263, MRPS24, TSLIG1, GMNN,
STARD7, BZW2, SRSF9, CMC2, ARF4, PSMC4, MICA, PTP4A2, PSMB2, AUP1, ADI1, IER3, CD59, EIF3H, ENOPH1, RPA2, PSMG2, NDRG1, HMGN3, SH3BGRL3, DUSP4, YPEL5, OST4, ODC1, HSBP1,
BIRC3, PXDN, DCAF13, CST2, YBX1, TUBB6, DDX39A, MRPS30, PDZK1IP1, IL1B, GSTO1, MRPL14, ENY2, BIRC2, PPT1, HMGN4, CYC1, TAF1D, NOL7, MIR1244-3, PPIF, PABPC3, SEH1L, PSMA1, GADD45A,
DAP3, IGFBP1, SQOR, ARL1, PNP, RPP21, NUAK1, H2AC6, MYL12B, ADAMTS1, TSEN34, RAD23A, CYTOR, ATP1A1, NCF2, SMIM26, BABAM1, ADGRF5, H1-2, MLLT11, MRPL34, PLOD2, MT-ND2, PFN2, MITD1,
TUBB2A, TPRKB, MRPS18B, MRPL42, SHISA2, COX7A2L, CTPS1, TIMP3, POLR2K, POP5, VNN1, BTBD1, EIF3E, CMPK1, HSD11B1, MAGED1, MAP1LC3B, AP2S1, ARMCX6, SRPX, CXCR4, DDX10, SNHG1, PSMA6, FARSA,
AFG3L2, CXCL2, PWP1, PEBP1, PLAUR, ELK3, CHMP2A, NDUFV2, MICB, CLIC2, RRM2, RNASEH2A, SERPINB2, HSP90B1, LAPTM4A, CHAC2, CCL2, ACOT7, STC1, YTHDF2, SEC13, OSTC, PSMC5, DDOST, PBDC1,
LGALS3BP, PCBP1, AATF, H2AC19, PGRMC1, COMMD3, SLC25A32, NOSIP, UBE2M, PIGY, CHCHD2, DUSP6, HLA-DRB1, BLOC1S5, ATP5ME, STEAP1, HPCAL1, APRT, MDH1, TCEAL1, FKBP1A, FOXQ1, NAMPT, TDP2, BTG1,
MT1HL1, VAMP8, NEDD4, G0S2, TMX2, HMGA1, PPP1R18, H2BC12L, PSMD8, MCUR1, SGK1, HLA-C, UQCRH, RRAGC, NME7, USP14, GLRX, FAM32A, PRMT1, LPXN, CUTA, UROD, RAB10, GET3, ABCF1,
ISCU, H2BC12, TNFSF15, PINK1, ALDH2, CST3, CCT7, GCSHP5, CDK2AP1, TXNDC9, BST2, ACOT13, PTS, RPP40, PSMD14, EBNA1BP2, SLC1A5, ATOX1, SMIM13, TGFBR2, TRIM27, PTX3, LAMB3, SRP19, FIBP,
CHRDL1, LINC01116, VPS29, BEX5, ITGA6, SRGN, PTRHD1, TMEM171, SAA2, NDUFA1, RPL22, PSMB8, GSTP1, ICAM1, NDUFS5, SNRPF
